# trichostatin A-5625

Organism: Homo sapiens
Source: Harmonizome dataset CMAP Signatures of Differentially Expressed Genes for Small Molecules
Set type: small molecule perturbation
Association: gene-small molecule associations by differential expression of gene following small molecule perturbation
Measurement: gene expression by microarray

Increased expression (99):
- ZDHHC11 (zDHHC palmitoyltransferase 11)
- WDR19 (WD repeat domain 19)
- ALDOC (aldolase, fructose-bisphosphate C)
- TENT5C (terminal nucleotidyltransferase 5C)
- ITPR1 (inositol 1,4,5-trisphosphate receptor type 1)
- KIF5C (kinesin family member 5C)
- TXNIP (thioredoxin interacting protein)
- LYST (lysosomal trafficking regulator)
- SYNE3 (spectrin repeat containing nuclear envelope family member 3)
- ZCCHC24 (zinc finger CCHC-type containing 24)
- MMD (monocyte to macrophage differentiation associated)
- FSCN1 (fascin actin-bundling protein 1)
- CCDC88A (coiled-coil and HOOK domain protein 88A)
- SH3GL3 (SH3 domain containing GRB2 like 3, endophilin A3)
- RGS2 (regulator of G protein signaling 2)
- SELENOP (selenoprotein P)
- RGL1 (ral guanine nucleotide dissociation stimulator like 1)
- CRISPLD2 (cysteine rich secretory protein LCCL domain containing 2)
- IL1RAP (interleukin 1 receptor accessory protein)
- RPL3L (ribosomal protein L3 like)
- AHNAK2 (AHNAK nucleoprotein 2)
- LIMA1 (LIM domain and actin binding 1)
- KIF21B (kinesin family member 21B)
- FKBP1B (FKBP prolyl isomerase 1B)
- MAPRE2 (microtubule associated protein RP/EB family member 2)
- GABARAPL1 (GABA type A receptor associated protein like 1)
- BAIAP3 (BAI1 associated protein 3)
- CSRP2 (cysteine and glycine rich protein 2)
- ANGPTL4 (angiopoietin like 4)
- RTN2 (reticulon 2)
- ARMCX2 (armadillo repeat containing X-linked 2)
- PIK3CD (phosphatidylinositol-4,5-bisphosphate 3-kinase catalytic subunit delta)
- SERPINI1 (serpin family I member 1)
- PBXIP1 (PBX homeobox interacting protein 1)
- SLC17A7 (solute carrier family 17 member 7)
- SLC30A3 (solute carrier family 30 member 3)
- HYAL1 (hyaluronidase 1)
- ADM (adrenomedullin)
- RPS6KA2 (ribosomal protein S6 kinase A2)
- CYLD (CYLD lysine 63 deubiquitinase)
- CYP46A1 (cytochrome P450 family 46 subfamily A member 1)
- PSMB9 (proteasome 20S subunit beta 9)
- TEX14 (testis expressed 14, intercellular bridge forming factor)
- WDR47 (WD repeat domain 47)
- DNAI7 (dynein axonemal intermediate chain 7)
- GEM (GTP binding protein overexpressed in skeletal muscle)
- DHRS2 (dehydrogenase/reductase 2)
- ULBP2 (UL16 binding protein 2)
- DLX2 (distal-less homeobox 2)
- SYT11 (synaptotagmin 11)
- CDKN2D (cyclin dependent kinase inhibitor 2D)
- RAI2 (retinoic acid induced 2)
- FAM13A (family with sequence similarity 13 member A)
- SERPINB5 (serpin family B member 5)
- GTF2B (general transcription factor IIB)
- OASL (2'-5'-oligoadenylate synthetase like)
- STON1 (stonin 1)
- HOXA1 (homeobox A1)
- GRK5 (G protein-coupled receptor kinase 5)
- ACSBG1 (acyl-CoA synthetase bubblegum family member 1)
- ITM2C (integral membrane protein 2C)
- ZNF230 (zinc finger protein 230)
- PRPH (peripherin)
- ZNF10 (zinc finger protein 10)
- KIAA0513 (KIAA0513)
- NAP1L3 (nucleosome assembly protein 1 like 3)
- DPF1 (double PHD fingers 1)
- RUNDC3B (RUN domain containing 3B)
- RND1 (Rho family GTPase 1)
- NXN (nucleoredoxin)
- GLDC (glycine decarboxylase)
- NPC1 (NPC intracellular cholesterol transporter 1)
- HEY1 (hes related family bHLH transcription factor with YRPW motif 1)
- EFNB3 (ephrin B3)
- CPEB3 (cytoplasmic polyadenylation element binding protein 3)
- ZNF204P (zinc finger protein 204, pseudogene)
- DPYSL4 (dihydropyrimidinase like 4)
- NEAT1 (nuclear paraspeckle assembly transcript 1)
- MAP1A (microtubule associated protein 1A)
- ASAP3 (ArfGAP with SH3 domain, ankyrin repeat and PH domain 3)
- IFIT1 (interferon induced protein with tetratricopeptide repeats 1)
- CLGN (calmegin)
- SERPINB9 (serpin family B member 9)
- TBXA2R (thromboxane A2 receptor)
- SLC26A2 (solute carrier family 26 member 2)
- DNAJC12 (DnaJ heat shock protein family (Hsp40) member C12)
- SHFL (shiftless antiviral inhibitor of ribosomal frameshifting)
- PPP2R5B (protein phosphatase 2 regulatory subunit B'beta)
- TUFT1 (tuftelin 1)
- ST3GAL5 (ST3 beta-galactoside alpha-2,3-sialyltransferase 5)
- FYN (FYN proto-oncogene, Src family tyrosine kinase)
- CXADR (CXADR cell adhesion molecule)
- RIPK4 (receptor interacting serine/threonine kinase 4)
- GLRX (glutaredoxin)
- PADI3 (peptidyl arginine deiminase 3)
- CA5B (carbonic anhydrase 5B)
- HSD17B11 (hydroxysteroid 17-beta dehydrogenase 11)
- SIRT4 (sirtuin 4)
- ZBTB18 (zinc finger and BTB domain containing 18)

Decreased expression (99):
- PPAN (peter pan homolog)
- YJU2 (YJU2 splicing factor homolog)
- EGR3 (early growth response 3)
- SFMBT1 (Scm like with four mbt domains 1)
- BCAR3 (BCAR3 adaptor protein, NSP family member)
- PTPN9 (protein tyrosine phosphatase non-receptor type 9)
- TRIM8 (tripartite motif containing 8)
- RBM23 (RNA binding motif protein 23)
- PHLDA3 (pleckstrin homology like domain family A member 3)
- COA7 (cytochrome c oxidase assembly factor 7)
- UBTF (upstream binding transcription factor)
- MPPED2 (metallophosphoesterase domain containing 2)
- MCM9 (minichromosome maintenance 9 homologous recombination repair factor)
- CLCF1 (cardiotrophin like cytokine factor 1)
- ZNF573 (zinc finger protein 573)
- ACVR2B (activin A receptor type 2B)
- BATF (basic leucine zipper ATF-like transcription factor)
- AP5S1 (adaptor related protein complex 5 subunit sigma 1)
- CTCF (CCCTC-binding factor)
- UBL4A (ubiquitin like 4A)
- ZHX2 (zinc fingers and homeoboxes 2)
- MYC (MYC proto-oncogene, bHLH transcription factor)
- SRSF4 (serine and arginine rich splicing factor 4)
- OPA3 (outer mitochondrial membrane lipid metabolism regulator OPA3)
- ACKR3 (atypical chemokine receptor 3)
- ZNF692 (zinc finger protein 692)
- LUC7L2 (LUC7 like 2, pre-mRNA splicing factor)
- PRR15L (proline rich 15 like)
- TSKU (tsukushi, small leucine rich proteoglycan)
- CASD1 (CAS1 domain sialic acid O acetyltransferase 1)
- CXCL12 (C-X-C motif chemokine ligand 12)
- TLCD3A (TLC domain containing 3A)
- GTF2IRD1 (GTF2I repeat domain containing 1)
- GABPA (GA binding protein transcription factor subunit alpha)
- CAPN15 (calpain 15)
- HOXC11 (homeobox C11)
- GMEB1 (glucocorticoid modulatory element binding protein 1)
- SETD1B (SET domain containing 1B, histone lysine methyltransferase)
- IRX5 (iroquois homeobox 5)
- IRS1 (insulin receptor substrate 1)
- XBP1 (X-box binding protein 1)
- RIPPLY3 (ripply transcriptional repressor 3)
- CDKN1B (cyclin dependent kinase inhibitor 1B)
- TRIB3 (tribbles pseudokinase 3)
- GTF2I (general transcription factor IIi)
- CBFA2T3 (CBFA2/RUNX1 partner transcriptional co-repressor 3)
- KCTD15 (potassium channel tetramerization domain containing 15)
- CCND1 (cyclin D1)
- DSCAM (DS cell adhesion molecule)
- ZNHIT2 (zinc finger HIT-type containing 2)
- DKK1 (dickkopf Wnt signaling pathway inhibitor 1)
- GATA3 (GATA binding protein 3)
- TRIM16 (tripartite motif containing 16)
- STAG3L4 (STAG3 cohesin complex component like 4 (pseudogene))
- SEMA4C (semaphorin 4C)
- ZBED1 (zinc finger BED-type containing 1)
- BRINP3 (BMP/retinoic acid inducible neural specific 3)
- NSD1 (nuclear receptor binding SET domain protein 1)
- NRIP1 (nuclear receptor interacting protein 1)
- ADNP (activity dependent neuroprotector homeobox)
- ZIC1 (Zic family zinc finger 1)
- ST3GAL1 (ST3 beta-galactoside alpha-2,3-sialyltransferase 1)
- BANP (BTG3 associated nuclear protein)
- SREK1 (splicing regulatory glutamic acid and lysine rich protein 1)
- SENP6 (SUMO specific peptidase 6)
- KEAP1 (kelch like ECH associated protein 1)
- FOXA1 (forkhead box A1)
- NSMAF (neutral sphingomyelinase activation associated factor)
- COIL (coilin)
- CALHM2 (calcium homeostasis modulator family member 2)
- FOXC1 (forkhead box C1)
- STC2 (stanniocalcin 2)
- LY6D (lymphocyte antigen 6 family member D)
- EFNA1 (ephrin A1)
- PPRC1 (PPARG related coactivator 1)
- RRS1 (regulator of ribosome synthesis 1)
- GPR87 (G protein-coupled receptor 87)
- RASGRP1 (RAS guanyl releasing protein 1)
- INHBB (inhibin subunit beta B)
- POGK (pogo transposable element derived with KRAB domain)
- P2RY6 (pyrimidinergic receptor P2Y6)
- SNHG20 (small nucleolar RNA host gene 20)
- FJX1 (four-jointed box kinase 1)
- TOE1 (target of EGR1, exonuclease)
- CHKB (choline kinase beta)
- MSL1 (MSL complex subunit 1)
- LRFN4 (leucine rich repeat and fibronectin type III domain containing 4)
- NPY5R (neuropeptide Y receptor Y5)
- NIPAL2 (NIPA like domain containing 2)
- ALOX12P2 (arachidonate 12-lipoxygenase pseudogene 2)
- PRNP (prion protein (Kanno blood group))
- CTDSP1 (CTD small phosphatase 1)
- INPP5E (inositol polyphosphate-5-phosphatase E)
- AEN (apoptosis enhancing nuclease)
- KAT2A (lysine acetyltransferase 2A)
- ZNF787 (zinc finger protein 787)
- IL15RA (interleukin 15 receptor subunit alpha)
- MEPCE (methylphosphate capping enzyme)
- DDX6 (DEAD-box helicase 6)
